Set: CPD003 MCF7 24H-geldanamycin-10.0
Species: Homo sapiens
Database: Enrichr library LINCS L1000 Chem Pert
Set type: genes differentially expressed after treatment with a drug or compound
Resource: https://clue.io/

Up-regulated or higher (99):
ABCC6 ACHE ADH5 AKR7A2 AKT1 AMOT AMT AMZ2 ANXA2P1 ANXA2P2 AP3S2 APIP APRT ASH1L ASPM ATP8B2 BIRC2 BLCAP BLOC1S1 BTD C1GALT1 C21orf91 C5 CACNA1D CAMK2B
CASP6 CBLL1 CCKBR CCNA2 CDC14A CDC25B CDH4 CDK10 CDKN2D CEP68 CLCN7 CLPX CLU CNTN5 COLGALT2 CRHR2 CRYGC CRYZ CSF3R CST8 CYP2A7P1 CYP46A1 DCHS2 DENR DLGAP1
DSG2 DTL DYNC1LI2 EBP ECEL1 ELL ENDOD1 ENSA EPM2A ERBB3 FADS2 FADS3 FUT9 GATD3 GPR37 GRN GTF2F1 GTF2H3 HCG4B HEG1 HNF4A IDUA IGFBP1 IQGAP1 KLF3-AS1
KLHL21 KRT10 MELK MIA2 NKAPD1 NREP NRG1 NUDT7 PKP3 PMM2 PRG4 RABL6 RARB RBM6 RTCB SHC1 SPACA9 ST3GAL6 STIMATE SUGCT SYNE2 SYNGR3 TP53BP1 ZNF586

Down-regulated or lower (104):
- ABCG1 (ATP binding cassette subfamily G member 1)
- ACOT7 (acyl-CoA thioesterase 7)
- ACRV1 (acrosomal vesicle protein 1)
- ADAM22 (ADAM metallopeptidase domain 22)
- ALOX12B (arachidonate 12-lipoxygenase, 12R type)
- ANKRA2 (ankyrin repeat family A member 2)
- AP1M2 (adaptor related protein complex 1 subunit mu 2)
- APBA2 (amyloid beta precursor protein binding family A member 2)
- APC2 (APC regulator of Wnt signaling pathway 2)
- ARL1 (ARF like GTPase 1)
- ARPC2 (actin related protein 2/3 complex subunit 2)
- ASB4 (ankyrin repeat and SOCS box containing 4)
- ASMT (acetylserotonin O-methyltransferase)
- ASTN1 (astrotactin 1)
- ATP2A3 (ATPase sarcoplasmic/endoplasmic reticulum Ca2+ transporting 3)
- ATP2B2 (ATPase plasma membrane Ca2+ transporting 2)
- ATP2C1 (ATPase secretory pathway Ca2+ transporting 1)
- ATP6V1D (ATPase H+ transporting V1 subunit D)
- ATXN2L (ataxin 2 like)
- BBIP1 (BBSome interacting protein 1)
- BCAR3 (BCAR3 adaptor protein, NSP family member)
- BCKDHB (branched chain keto acid dehydrogenase E1 subunit beta)
- BCL6 (BCL6 transcription repressor)
- BNIP3 (BCL2 interacting protein 3)
- C8orf44 (chromosome 8 putative open reading frame 44)
- CACFD1 (calcium channel flower domain containing 1)
- CACNA1I (calcium voltage-gated channel subunit alpha1 I)
- CAPG (capping actin protein, gelsolin like)
- CAPN2 (calpain 2)
- CCT5 (chaperonin containing TCP1 subunit 5)
- CDC25A (cell division cycle 25A)
- CEP290 (centrosomal protein 290)
- CETN3 (centrin 3)
- CHMP6 (charged multivesicular body protein 6)
- CPNE6 (copine 6)
- CREBL2 (cAMP responsive element binding protein like 2)
- CTTN (cortactin)
- DHODH (dihydroorotate dehydrogenase (quinone))
- DICER1 (dicer 1, ribonuclease III)
- DLX4 (distal-less homeobox 4)
- DNASE1L1 (deoxyribonuclease 1 like 1)
- DPP6 (dipeptidyl peptidase like 6)
- DSCC1 (DNA replication and sister chromatid cohesion 1)
- E2F3 (E2F transcription factor 3)
- EHMT1 (euchromatic histone lysine methyltransferase 1)
- EIF4EBP1 (eukaryotic translation initiation factor 4E binding protein 1)
- ELP1 (elongator acetyltransferase complex subunit 1)
- ENDOU (endonuclease, poly(U) specific)
- EPB41L1 (erythrocyte membrane protein band 4.1 like 1)
- ESRRA (estrogen related receptor alpha)
- ETAA1 (ETAA1 activator of ATR kinase)
- FGF2 (fibroblast growth factor 2)
- FOLH1 (folate hydrolase 1)
- FTCD (formimidoyltransferase cyclodeaminase)
- GABBR1 (gamma-aminobutyric acid type B receptor subunit 1)
- GABRG2 (gamma-aminobutyric acid type A receptor subunit gamma2)
- GABRQ (gamma-aminobutyric acid type A receptor subunit theta)
- GAS2 (growth arrest specific 2)
- GAS7 (growth arrest specific 7)
- GFRA3 (GDNF family receptor alpha 3)
- GH2 (growth hormone 2)
- GINS3 (GINS complex subunit 3)
- GIP (gastric inhibitory polypeptide)
- GMDS (GDP-mannose 4,6-dehydratase)
- GNA11 (G protein subunit alpha 11)
- GPC4 (glypican 4)
- GPX7 (glutathione peroxidase 7)
- GRAMD4 (GRAM domain containing 4)
- GRIK3 (glutamate ionotropic receptor kainate type subunit 3)
- GRM8 (glutamate metabotropic receptor 8)
- GUCY1A2 (guanylate cyclase 1 soluble subunit alpha 2)
- H2AC6 (H2A clustered histone 6)
- HLA-DRA (major histocompatibility complex, class II, DR alpha)
- HPGDS (hematopoietic prostaglandin D synthase)
- ID2 (inhibitor of DNA binding 2)
- IKBKE (inhibitor of nuclear factor kappa B kinase subunit epsilon)
- KIAA0753 (KIAA0753)
- KIF14 (kinesin family member 14)
- LPGAT1 (lysophosphatidylglycerol acyltransferase 1)
- MAPK13 (mitogen-activated protein kinase 13)
- MEST (mesoderm specific transcript)
- MRPL19 (mitochondrial ribosomal protein L19)
- MRPS2 (mitochondrial ribosomal protein S2)
- MTCL1 (microtubule crosslinking factor 1)
- MYH7 (myosin heavy chain 7)
- NALF2 (NALCN channel auxiliary factor 2)
- NENF (neudesin neurotrophic factor)
- NPAT (nuclear protein, coactivator of histone transcription)
- NRIP3 (nuclear receptor interacting protein 3)
- NUDCD3 (NudC domain containing 3)
- POP4 (POP4 ribonuclease P/MRP subunit)
- PSMG1 (proteasome assembly chaperone 1)
- RAB27A (RAB27A, member RAS oncogene family)
- RAB3GAP1 (RAB3 GTPase activating protein catalytic subunit 1)
- RFX5 (regulatory factor X5)
- SHLD2 (shieldin complex subunit 2)
- SLF2 (SMC5/6 complex localization factor 2)
- SMNDC1 (survival motor neuron domain containing 1)
- TCERG1 (transcription elongation regulator 1)
- TIMM9 (translocase of inner mitochondrial membrane 9)
- TMEM109 (transmembrane protein 109)
- TRAM2 (translocation associated membrane protein 2)
- TRIB1 (tribbles pseudokinase 1)
- UBE3C (ubiquitin protein ligase E3C)
